# Profilings Parp1 Parp2 Pharmaceutical GSE114273 5

Organism: Homo sapiens
Source: Enrichr library RNAseq Automatic GEO Signatures Human
Set type: genes differentially expressed between conditions of a GEO RNA-seq study

Up-regulated or higher (250):
ABHD13, ABHD5, ACADM, ACTR10, ACTR2, ACTR3, ADIPOR1, AGA, AIDA, AK6, ALDH3A2, ANAPC13, ANKRD46, APOO, ARFGAP3, ARHGAP5, ARMC8, ASCC3, ATF6, ATMIN, BCAP29, BCCIP, BLZF1, BRK1, BROX,
BTF3L4, BUD31, CALM2, CAPZA1, CAPZA2, CASD1, CCPG1, CD46, CEP20, CETN2, CFAP36, CHORDC1, CISD1, CISD2, CNIH4, COMMD1, COPB1, COPS2, COPS3, COPS5, COPS8, COX20, CSDE1, DERL2, DLD,
DNAJC1, DNTTIP2, DUSP2, DYNC1LI1, DYNLL1, DYNLT3, EEF1A1, EEF1A1P1, EEF1A1P10, EEF1A1P13, EEF1A1P14, EEF1A1P19, EEF1A1P22, EEF1A1P26, EEF1A1P29, EEF1A1P30, EEF1A1P4, EEF1A1P6, EEF1A1P8, EEF1A1P9, EID1, EIF4E, EIF5B, ERGIC2, FAM8A1,
FAR1, FKBP3, FNBP1L, FYTTD1, GAGE2E, GBE1, GGPS1, GLUD1, GOLGA7, GPCPD1, GPD1L, H2BC21, H4C8, HACD3, HBS1L, HDHD2, HEY1, HIBADH, HIGD1A, HSPH1, HTATIP2, IBTK, ID1, ID3, IFT88,
IL6ST, INTS8, JKAMP, KATNBL1, KLHL20, KLHL9, KRR1, LAMTOR3, LIFR, LMBRD2, LSM3, LUZP2, LYPLA1, MALT1, MATR3, MGST1, MICOS10, MIPOL1, MKLN1, MME, MOB4, MRFAP1, MRPL42, MRPS10, MRPS18C,
MTERF4, MTIF3, MTMR9, NAA20, NACA, NACA3P, NAE1, NAT1, NBEAP1, NCOA4, NDUFAB1, NDUFS2, NGRN, NIFK, NIPSNAP3A, NRXN1, NT5DC1, OPA1, OTUD6B, PAIP2, PAK1IP1, PDCD10, PDCD5, PEX19, PEX2,
PGM2, PHF6, PHYH, PLXDC2, PMAIP1, PMS1, POLR3G, PON2, PPAT, PPP2R5A, PPP6C, PRKAR1A, PRPF40A, PSMA4, PSMC1, PSMD10, PSMD6, PTPN2, RAB10, RAB4A, RAB5IF, RAP1A, RARS1, RBKS, RBM24,
RCN2, RDX, RFK, RGPD6, RHOU, RIDA, RIOK3, RNF7, RO60, RP11-553P9.1, RP11-572P18.1, RPL23AP42, RPL7P1, RPS13, RTRAF, SC5D, SCFD1, SCOC, SEC61G, SEC62, SEPTIN7, SERPINI1, SI, SKP1, SMIM15,
SMN2, SNAPC1, SNRPA1, SNRPB2, SNRPE, SRP72, SRP9, SSR1, ST13, STK26, STT3B, SUB1, SUCLG2, SUMO1, TAF9B, TAX1BP1, TDG, TMCO1, TMEM106B, TMEM123, TMEM126A, TMEM167A, TMEM267, TMEM68, TMEM9B,
TOMM20, TPM1, TPMT, TPRKB, TPT1, TRAPPC11, TSLIG3B, TTC21B, TVP23B, TXNL1, UBE2E1, UBE2V2, UBLCP1, UEVLD, UFC1, UGT2B15, USO1, USP16, VAMP7, VPS37A, WDR3, YRDC, ZFAND6, ZHX1, ZNF138

Down-regulated or lower (250):
FANCA, PRPF8, DDX54, MXD4, TACC3, TNK2, ZNF608, HSPG2, HID1, ZNF219, SF3A2, CRTC1, ZNF598, MT-ATP6, ZNF282, HCFC1, PRRC2A, TRIM65, PRR36, GTSE1, OR51E1, ARAP1, NXPH4, TCF20, SMARCC2,
SREBF1, KCNN2, CIT, SELENOO, SASH1, SAPCD2, CBFA2T2, PFKL, MTHFR, PLEC, KDM6B, RIPOR2, MAP7D1, WDR90, BCL9L, NACC2, TAF1C, AP3D1, INSIG1, TMEM132A, MAP1S, ITPR3, RAVER1, EHMT2, DAB2IP,
TMEM184A, PHRF1, HTR5A, POLRMT, PDP2, ZFP30, PLBD2, RP11-274B21.2, SELENON, MLXIP, MT-CYB, SREBF2, EEIG1, ABL1, MLLT6, TENT4A, NISCH, CIC, GRIN1, LGALS3BP, COL18A1, FAAP100, SETD1B, WDTC1, AGAP3,
INF2, CBX6, LRP5, TONSL, PLXNB3, SLC16A3, EP300, TNRC18, KHSRP, SNAPC4, GPSM1, TP53INP1, RANGAP1, RP11-949J7.8, MRPL30, AXIN1, SORBS3, PPP2R3B, EPS8L2, EPPK1, ZDHHC8, SETD1A, LMNB2, SLC22A23, MARK2,
VHL, PRR12, COL6A2, SPPL2B, UAP1L1, FBRS, NPRL3, CEP170B, MDC1, MED16, POLD1, KLK4, MAP3K11, KIF18B, ATP13A1, FOXA1, CAD, CLUH, POM121, FBRSL1, CEP131, NDOR1, ADRA2A, CPSF1, PIMREG,
SH3BP2, DPP9, REPIN1, PGAM5, CNNM3, SLC38A10, POFUT4, H2AX, PELP1, ADCY3, MBD6, TNFRSF19, OR51E2, AL078584.1, DHCR24, ZFP41, TACC2, MEGF8, ARVCF, ANKRD11, CELSR1, NPIPA1, MCF2L, GATD1, BCR,
EEF2, RIPOR1, VPS51, POLR2A, LZTS2, ABCA7, CBX2, LIMD1, ZBED4, LRP1, TMEM184B, PLEKHH3, OPA3, DPYSL2, IQGAP3, TPRN, GSE1, GOLGA2P7, E4F1, NCOR2, SCAF1, NBEAL2, SACK1D, ARHGAP33, RHPN1,
VARS1, SFTPA2, ATXN2L, ARID1A, NOTCH1, DGKZ, ENTREP3, INCENP, YLPM1, EVL, FBXL19, HSF1, MTATP6P1, ZBTB45, ARHGEF16, BRF1, TP53I11, ATXN2, CAMTA2, AGRN, NFKB2, ABTB2, USP22, GPC1, PTPN23,
PIEZO1, SCNN1A, ZMIZ1, ALDH1A3, CNTROB, MEN1, NAV1, RECQL4, GAA, CENPB, TLE3, ADM2, SLC27A4, SLC12A7, GINS4, KMT2D, PLK1, MYBL2, ACAP3, ADGRL1, PLOD2, ATN1, PLEKHH1, MAML1, GDF15,
PKD1, EIF4G1, CHERP, LTBP4, TAF4, ABCA3, POM121C, DVL1, MT-ND5, MT-ND1, BAHD1, LAMA5, INTS1, LONP1, SRRM2, KMT2B, KIFC1, RAB11FIP3, MYH14, MAPK8IP3, OAF, NCOA6, INTS3, WDR81, CAMSAP3

Study: GSE114273
